# CST3

Organism: Homo sapiens
Source: Harmonizome dataset LINCS L1000 CMAP CRISPR Knockout Consensus Signatures
Set type: gene perturbation
Association: gene-gene associations by differential expression of gene A following perturbation of gene B
Measurement: gene expression by L1000 assay

cystatin C. The cystatin superfamily encompasses proteins that contain multiple cystatin-like sequences. Some of the members are active cysteine protease inhibitors, while others have lost or perhaps never acquired this inhibitory activity. There are three inhibitory families in the superfamily, including the type 1 cystatins (stefins), type 2 cystatins and the kininogens. The type 2 cystatin proteins are a class of cysteine proteinase inhibitors found in a variety of human fluids and secretions, where they appear to provide protective functions. The cystatin locus on chromosome 20 contains the majority of the type 2 cystatin genes and pseudogenes. This gene is located in the cystatin locus and encodes the most abundant extracellular inhibitor of cysteine proteases, which is found in high concentrations in biological fluids and is expressed in virtually all organs of the body. A mutation in this gene has been associated with amyloid angiopathy. Expression of this protein in vascular wall smooth muscle cells is severely reduced in both atherosclerotic and aneurysmal aortic lesions, establishing its role in vascular disease. In addition, this protein has been shown to have an antimicrobial function, inhibiting the replication of herpes simplex virus. Alternative splicing results in multiple transcript variants encoding a single protein. [provided by RefSeq, Nov 2014] (NCBI Entrez Gene Database, 1471)

Increased expression (250):
DNAJA3 RPS4Y1 SRPX SRC APOD TIMM22 CXCL9 G0S2 SCUBE2 ACADVL SFRP1 PXDN EIF1AY CHAC1 PPP1R1A IGFBP1 BRD4 KANK1 KRT14 SYNM GNG11 SLC39A14 SNX7 GNA11 PFKM
KDM5D GLS FADS1 SKIC2 GPX3 PDPK1 HSPA1A RAP2A CTSZ CAV1 RTN2 JMJD6 HMGCS1 SLC38A1 TGFB1I1 TSPAN4 BBX ANKRD11 PLOD2 PDGFRL NIBAN1 LDOC1 RAB8A TSPYL5 ENAH
NVL PIK3R1 CCL19 ANGPTL2 EEF1A2 REEP1 GAS1 DEGS1 ARMCX1 GSDME MBL2 IRS1 CTSL MTCL1 PMP22 PSMD2 GAS6 ZZEF1 NAV2 DCT PLA1A RAPSN TNS3 PRKAR2B PLXNC1
TUBB6 ACSL1 ABCC4 TRIO ENPP1 MPRIP RBPMS BCHE ENTPD4 CLGN IPO13 PMEL HAUS3 ELK3 LUM CEBPB LPIN1 MGRN1 CDK11A STAG2 SUB1 IGSF3 FHIP2B MGLL ATP6V0A1
PLIN1 LRP8 TYMP AMOTL2 TPM1 CNOT7 CLCN7 USP13 PLOD3 SMTN ZBTB7A ATMIN PLXNB2 DVL1 TSLIG3A MIA PLXND1 RXRA ADCY9 NID2 SOCS2 ELAC2 ATP2A3 PACSIN2 SYNE3
GULP1 MAN2C1 MAT2A CBS ASS1 ADIPOQ PLAAT3 HSD17B2 NXN NPY NOTCH1 PDE4DIP USP48 AP3D1 NPIPA1 CKM CBX6 ABAT PFN2 HAS2 TNC DDR2 NME3 PAFAH1B1 SCGB2A2
PPP1R3C TNK2 COL9A2 BAHCC1 USP22 SLC35D1 SRRT INPP4B ACTN4 CTSA SUCO STK25 LTBP2 CLTB PDLIM4 TNKS LMNA DBN1 CYP1B1 SLC4A2 SNAI2 PBX3 MAPKAPK2 KCNS3 FBXO11
TNPO1 KIAA0930 TBC1D9 FHOD3 MAPK8IP3 CLUH ABCF3 SNHG14 CCL8 ESR1 CHRDL1 DAPK1 TCF7L1 IL7R ITSN2 ARHGEF7 AGPAT5 DNAJB14 ZNF148 AKR1B1 USP47 COL16A1 SLTM XPO7 FBLN2
RET IKZF1 TBC1D16 KLC1 LAMB1 KEAP1 PTPN11 AKAP8 VEGFC PDE10A INTS3 ADGRA3 RHOD ADGRG6 PKD1P1 PGRMC2 DUSP5 SEMA3C DVL3 MAPKBP1 MED13 FAM53B NPC1 SLC2A6 PTBP1
AZGP1 ITPR3 TMEM158 JCHAIN GSPT2 GTF3C1 IGF2R EHD2 AMIGO2 AGAP1 BST2 SLC29A1 YARS1 DGCR8 FSTL1 IL13RA2 ILF3 AURKB WWC3 MPHOSPH9 INTS6 CLIC3 GNG12 PUM3 HOOK2

Decreased expression (250):
RGCC, TACSTD2, CSTA, NEBL, XIC, SPON1, EIF5, TSPAN1, HOPX, CETN2, S100P, TCIM, SERPINA1, MSLN, WFDC2, NPIPB3, CXADR, IFI27, MUC16, COG7, NFATC3, EPCAM, IGFBP2, CYP4B1, ZNF652,
CXCL8, TMEM230, DAZAP2, ALDH1A1, RARRES1, FCGBP, RNASE6, FGFR3, GNA13, CDC42, HBB, SELENOP, TMPRSS4, HSD11B2, EXOC5, AQP3, ATF3, ALOX5AP, TSPAN6, MUC4, RNASET2, CLDND1, HERPUD1, SLC2A3, TNFSF10,
ALDH5A1, ANXA1, PTPRN2, GPM6A, F2RL1, TMEM50B, NREP, CLDN10, GASK1B, CCL14, RNF125, ACTA2, PEX2, SCAMP1, TIMM17B, PIGP, AQP4, GDI2, GLUL, SLC4A4, AGPS, NMD3, DNAJB9, CLDN7, GYPC,
GDE1, TAGLN2, KLK6, EMX2, COMMD10, RPS6KA2, AGTR1, ENTPD1, REL, SLC22A4, DCTN4, SGPP1, KLF4, HIPK3, CRIP1, IDE, MRPL40, BBOX1, NEDD9, OLR1, DHRS3, SSR3, SLPI, DEFB1, GUCY2C,
DMAC2L, CNTN1, DAXX, RNFT1, DHRS9, SKAP2, GJA1, RBBP4, EHF, TREM1, SCGB1A1, TLR4, CTTN, CFI, GTF2H5, CFAP20, CANX, MCL1, ADAM28, GLIPR1, MRPL48, RHOA, KRT18, MAFB, FAR2,
LSM5, GPR65, RBM3, ABCG2, UCHL1, HSBP1, STXBP6, TAF9B, SLC15A2, ADH5, CPA3, ARHGEF3, EVI2A, FOLR1, ME2, B3GNT2, ADPRM, MRPL42, IFT57, MAP7, GUSBP3, ANOS1, ABLIM1, FXYD3, MAPK1,
SLC44A4, PCSK6, EDN3, SDC2, IVNS1ABP, MAP2K6, LRRN3, SELENBP1, FAM107A, SLA, LY86, GLUD2, CHMP5, HBEGF, GPR183, CD99, FOXG1, TPPP3, SCNN1A, ACAA2, ESRP1, ARPC3, SLC39A9, H2BC5, BANK1,
IRF6, RGS4, SET, TPGS2, TKTL1, NUDT21, EGR2, KCTD12, ARPC5, LPAR6, TRH, RHOH, RMND1, NFYA, BHLHE41, CKS1B, EIF2S3, COXFA4L2, RNF14, ATP5PD, RAPGEF5, ZDHHC11, RUBCNL, DKK3, MS4A3,
ACOT13, SPA17, EML4, TCF21, KIF5C, PELI2, ANG, PRKCH, TADA2A, DCK, CD83, EIF3I, EGLN3, DRC9, TCEAL1, SRSF1, ELF3, TRAM1, ADD3, CASP2, IFI44L, C5AR1, UQCRC2, ZNF277, MAGI2,
MYRF, MAB21L2, SERPINA5, HSPD1, ACTR10, OXA1L, NME5, NCF2, CRYZL1, COX7B, ELL2, ATG5, MPZL2, ADIRF, SRP72, NSUN3, HIGD1A, NDP, UXT, CD14, RGS10, TIMM8B, LINC00623, CDK2AP2, CEACAM6

Link: https://ncbi.nlm.nih.gov/gene/1471
